Gene list: MOCOS
Species: Homo sapiens
Database: Harmonizome dataset LINCS L1000 CMAP CRISPR Knockout Consensus Signatures
Description: molybdenum cofactor sulfurase. MOCOS sulfurates the molybdenum cofactor of xanthine dehydrogenase (XDH; MIM 607633) and aldehyde oxidase (AOX1; MIM 602841), which is required for their enzymatic activities (Ichida et al., 2001 [PubMed 11302742]).[supplied by OMIM, Feb 2010] (NCBI Entrez Gene Database, 55034)
Link: https://ncbi.nlm.nih.gov/gene/55034
Set type: gene perturbation
Association: gene-gene associations by differential expression of gene A following perturbation of gene B
Measurement: gene expression by L1000 assay

Increased expression (249):
RHOB, CNPY3, FIS1, ANXA3, PLK2, TFPI2, NUSAP1, MAGEA3, TNFSF10, GLUL, KRT7, YBX3, KRT8, HSPA6, IRS2, CASP10, UCP2, TXNDC9, CXCL1, ALDH1A1, ALDH2, PXDN, ACKR3, VAMP8, SIK1,
NEAT1, GALNT14, CLDN1, FGL2, SHTN1, RRM2, ISG15, KRT18, CCND2, BAZ2B, STC1, FUCA1, ARID1A, MMP10, DEFB1, STOM, LRIG1, SGK1, CITED2, GPX3, WFDC2, SLC7A8, CAPN1, TLR4, SNX10,
SELENOP, PLAAT3, TCN1, GPRC5A, CDKN1A, RREB1, GPX1, FPR3, CD163, CUX1, RNASE1, FNDC3B, CPS1, RNF167, ST6GAL1, STIP1, GPNMB, S100A14, PCLAF, TNNT1, UBE2H, EXOSC4, SEC14L1, COPS7A, WIPI1,
HLA-DQA1, GNAS, CD40, UGCG, CYP4B1, IRAK1, ABCA1, MT1E, SERPING1, KLF6, INHBB, AMOTL2, TSPAN1, NXN, POP7, FBXO2, ZNHIT1, TGM2, SERPINB3, FN1, RBM47, TACSTD2, ALOX5, GABARAPL1, KLK11,
SH3BP4, CD55, PRDX2, PXDC1, RETREG2, MMP3, DUSP10, CP, MS4A6A, DOCK4, HSPA1A, PCNA, ZWINT, NUDC, RND3, ACOT9, UBAP2L, EGR1, EPHB2, DEPP1, MSMB, MITF, LY6E, CTBP2, UBR4,
ZNF638, CST1, KCTD14, TMEM176B, TRIP6, CYP2C8, EIF5B, PFKFB3, C6, NUP58, PPP1R15A, SPINT1, RERE, TGFBI, ABHD2, C2, FRS2, KIAA0040, PRSS8, COL4A5, PFKM, RTN2, HTATIP2, PLEKHM1, PON2,
GAREM1, TNFRSF10B, DDIT3, DNAJB2, XIC, BCAP31, CCR2, IGFBP5, CCR1, RRP12, SDC2, PPP2R2A, RAPGEF2, CILP, TLN1, GDI1, MAFB, SPR, HSPH1, SMAD3, ODC1, KRT19, ZFAND5, DHRS9, CISH,
CEBPB, TMBIM1, C1QB, HDLBP, SALL1, SOX4, PBXIP1, CST4, EFNA1, RBPMS, MX1, EIF2AK3, NPIPB3, F5, TLR2, TRIB3, CYP2A6, SPPL2B, NEU1, JUP, DPT, CXCL6, MAP7, LDLR, IFIT1,
CDA, GTF2IRD1, KIAA0930, ESRP1, AHNAK, KCNK3, NBPF10, IGF2BP3, FURIN, EIF6, ADAM10, RAB11FIP1, BAG1, LRBA, MAP4K3, NR4A2, ARF3, BAD, ATG2A, HMOX1, BAG3, DHDDS, HSPB8, ASXL2, OAS2,
EPHA2, GSPT1, AFF1, LYPLA1, SLC12A9, CXCL9, SSX1, TBC1D9, NNMT, CFH, PLSCR3, KLK10, CSGALNACT1, C4BPA, PUM1, ERBB3, IRS1, GOLM1, PON3, GRB7, FOSL2, BIK, RPL10, MMP8

Decreased expression (250):
HPGD, ITM2A, PITX3, HOPX, KIF2C, PRR7, CD200, DKK1, AMIGO2, CRYBG1, SRPX, PAPSS2, SLC26A3, HEPH, CYCS, SERPINE2, NT5E, FAM162A, PRKCA, ADIRF, ZW10, NRN1, LCP1, NTRK2, CD3D,
COL6A3, NHS, DLK1, FEZ1, MEF2C, MATN2, TMEM158, TGFBR3, WIF1, PMP22, RELB, TKTL1, GPM6B, PTGDS, CD69, HS2ST1, CCR7, ABCG2, CLDN8, TSPAN7, ERAP2, CHRDL1, MEIS2, RGS10, ATP1B3,
KRT14, PTGER4, SKIC8, CDH1, IL2RG, BCL2A1, LXN, SFRP4, KRT20, FAR2, SERPINA1, S100A10, MEN1, PRSS3, CDC20, PIP5K1B, STK10, SLC4A4, AKT3, HACD1, PASK, DGKZ, UBR7, AKR1C3, PRSS21,
CA4, COCH, CHEK1, ATP8A1, MGP, NAP1L3, CSTA, SI, SPINK2, PLS3, CXCL12, NUDT11, ABHD4, GMFG, PDZRN3, TSPAN13, UQCRC2, PDGFRA, RPL36, S100A8, DHRS11, MALL, SDHD, HACD2, HADHA,
ABCA8, UGT2B17, OGN, DCUN1D4, SNAP25, CCNF, CXCL14, RGS4, CRABP1, MYBPC1, DUSP2, CEACAM7, TYRP1, TPM2, HSD11B2, TMEM38B, TARP, JAM2, PCOLCE, TNFSF4, ACSL5, TRPC1, NDRG1, ARHGAP15, NDP,
FABP1, RCAN2, CLIC5, DOCK10, EPB41L4B, USP13, PNMA1, MPC2, CCNB2, VEGFA, IKBKE, C9orf40, XYLT1, BTNL8, PRAME, OPN3, NFASC, S100A7, TOX, ATP2B1, CEBPG, MEP1A, SLC6A8, ENPP2, PPP1R13B,
RFTN1, SRGN, PPP2R3C, GCH1, SCML2, NRGN, GLTP, CCNI, TMEM45A, MS4A12, UAP1, PLP1, JAM3, CDH17, ACTA2, DAD1, HOXA10, MARCKSL1, AK4, GRAMD2B, LYZ, BAALC, SCN3A, THYN1, RCAN1,
CERK, SCRG1, PAQR3, CHKB, CXCL13, GPM6A, VIM, CCL5, MARCHF3, AKAP7, BMAL1, MOXD1, GUCA2A, CAPN15, CDH3, JADE3, HAT1, PPP1R16B, ARHGEF9, PCSK1N, C1orf115, FSCN1, LSM5, ALDH5A1, ECI2,
SMAD6, PRRX1, PEX12, ACP6, LOX, REL, TUBB2B, PPP2R5C, DCK, GPX2, EIF2D, CYTL1, FEZ2, MAGT1, MTMR11, MBIP, TTC3, POSTN, GPC3, DSP, SEC23A, PLPP1, CPT1A, SFRP1, PLN,
ZNF430, COL5A2, DMD, OAZ1, SPIB, ABHD17A, COLEC12, ZNF91, ZDHHC6, PLCB1, PRR5L, ADH1B, MDFIC, PPIP5K2, GGCT, MYO6, SLC26A2, CD2, PDE4B, CHI3L2, F2R, CNR1, PRKD1, SNX11, CHMP2B
